Set: BRD-K45813167
Species: Homo sapiens
Database: Harmonizome dataset LINCS L1000 CMAP Chemical Perturbation Consensus Signatures
Set type: small molecule perturbation
Association: gene-small molecule associations by differential expression of gene following small molecule perturbation
Measurement: gene expression by L1000 assay

Increased expression (223):
MYO5A, DEPTOR, ATP2B4, SIRT4, NCOA3, RPS21, COL3A1, RAB23, EDEM3, JAG1, CCND1, LTBP1, ATRN, ERO1A, PHKB, ARID3A, DCAF6, COL1A2, ELL, DOK4, LRP6, HSD17B6, WNT2B, GOLGA4, STK38L,
CLIP3, LUM, CWC25, TCEAL9, WHR1, GLRX, SREK1IP1, MEIS1, ARHGAP35, UBXN7, AOC3, NUMB, PPFIA1, EMILIN1, PRKAG2, SLC1A1, CD82, NUP133, FGF7, SMG1, KCNN3, PAFAH1B1, KTN1, SMC4, SLC2A5,
PLS1, ADA, FCHSD2, IL4R, ACOX2, COPB2, ZC2HC1A, SVIL, TBC1D8B, HAND1, STRN3, POLR1F, SLC23A2, LRRC40, BAALC, CDH11, PPP1CB, LMOD1, DOK5, NSD3, MYLK, AKAP9, MAP1S, GFI1B, TCEAL4,
TNS1, SCAMP5, ADGRL2, IFI16, GSTM4, SULF1, SERPINB2, TAF7, B3GNT2, EIF4EBP1, PRMT2IP, CPSF4, STMN2, FAM20B, TCERG1, HPS5, LGR4, LRRC32, RGS4, MCFD2, MFAP5, SINHCAF, PLS3, WNT5A, SHISAL1,
SDHB, WAC, TP53BP2, FAM32A, KIDINS220, PRSS12, RDH5, BCL11A, GREM1, SEC23IP, ASPN, MSTN, RIMBP2, LDHA, ENOX2, PCYOX1, FILIP1L, USP16, OR7A5, CRMP1, TMF1, KCNH2, CAND1, CEP43, GNB5,
EFCAB14, PLSCR4, YWHAH, INHBA, ENTREP3, FH, NFASC, KAT6B, CNN1, YJU2B, CRY2, CNTNAP1, TTC3, UBE3C, MPHOSPH10, ATRNL1, LMCD1, LAMA4, PDCD5, MORF4L2, NUP205, NLRP3, LRIF1, MAPK6, GOLGA2,
RPS6, PSMB3, PLCXD1, CYP1A2, CYP3A4, THUMPD2, MPO, HEG1, ZEB1, ANKRD46, TRAF6, GFPT1, DNAJA2, FBXL2, UNC5B, TUT4, ALDH1A1, PLN, RPS7, FBXO42, PDIA5, RPS15A, ECM2, FBXO46, RALGDS,
EXTL2, SLC43A1, RIOX2, ASNSD1, UBE2H, IL15RA, SPEG, LTN1, FADD, COL1A1, HDHD5, CCL7, TPM4, SNRPF, MAN1A1, WT1, TMBIM1, RPGR, RBM8A, LMO3, ISG20L2, DOP1B, PGM1, ZDHHC13, SRRM1,
FKRP, AK4, HPGDS, GBE1, VPS54, UBE2E1, DCN, VIP, ENC1, SLC10A1, RPP38, UFSP2, SYNE3, TEX2, MAN2B1, LY6H, B3GALT2, LINC00115, BCL2L2, SLC17A9, RALA, ZNF146, MAPK9

Decreased expression (371):
ZBTB24 SLC68A1 TNN CD8B RPL31 RPL37 RPLP1 GRIA4 LCN1 BTBD18 TOMM34 PPT1 CNMD RPLP0 TSKS LLPH SLC49A3 RPS29 RAMP3 GPR143 ARR3 SKIL SEMA6D COL9A2 KLHDC4
H4C1 NDUFS6 ANO2 ALDH3B2 ATF5 OR1A1 FBXW10B EXO5 NPHS1 KYNU DISC1 ZBTB20 AFP PLSCR2 ZIC4 ZNF391 NACA FZD9 ACVRL1 MYBL1 PAFAH2 RAB40AL SYNGR4 CHAD HNRNPD
WIF1 ALOX15B LHX5 WDR25 MGST2 CHMP4A H2AP LONRF3 ATXN7L1 BIN3 IGFLR1 CD8A HTR1D BCL2L1 PCDHGA9 TYRP1 ADAMTS9 APOD RPS27 RPL23AP32 TBC1D30 CNOT7 MATN4 HTR1A PIGT
UPK3A KCNJ9 CEP112 ADGRG2 KANSL3 SNX29 SGPL1 TNFRSF10B KRT33B GLP2R AGMAT PNPLA4 QPCTL PVT1 GPRC5B DRICH1 WWP2 CD63 EGOT UBE2C RASGRF1 MRPL41 PTMA KCNMB3 ZMPSTE24
TLX1 KLRD1 ALG3 FNDC11 COL9A1 LINC00667 FN3K DKK4 TEX264 OBP2A VCX2 LHX1 PPY2P TAOK1 GRM4 TMEM62 USP19 RPL30 HOXC13 BMP5 SPAM1 BCAP31 MAGEC2 H1-1 CDKL5
CLDN11 TRIP13 TPSD1 CD320 DOK2 OCM2 RPL4 ESR2 TXLNA HERC2P3 GLB1L BDNF NAGPA EBLN2 ACTL7B MMP27 TSSK2 NGF VWA7 CHMP6 SPAG11B PRPS1L1 ANKRD40 NBR2 CCNJL
FECH SNF8 AGBL5 CUL9 DNASE1L2 BRS3 IDH3G G3BP1 NEUROG1 FGF18 KLRK1 NRIP2 BTG2-DT BPY2 BCAS3 EYA4 CYP7B1 GPX5 RACK1 BEST1 SLC5A4 FBXW12 MCPH1 PSORS1C1 TNP1
CCNK EFNA2 GNGT1 SELE NOCT CRTAM SIX3 OR3A2 CRHR2 SERHL2 PRRG2 FNDC8 ERVMER34-1 ZSCAN2 RPL19 RAMP2 HYI SHOX2 CORIN THBS4 PPCS SLC25A42 PRR14L PPM1H TRAT1
R3HCC1L FDFT1 SLC22A6 FBXL8 PRM1 PCDHA10 IL18BP SERTAD3 PPIE DHRS2 GSTT1 NAAA G6PC3 CD19 TEX28 DDX6 CD3G HDAC1 ASPHD1 TPK1 SPOCK2 UBE4A BARD1 SEMA3A DCC
RTN1 SOX5 KCNJ10 BRDT ACSM1 MARCHF6 TECR MTHFSD ADGRG6 CLDN6 IRX5 SLC39A1 NME1 STK32B KRT4 CGB3 BRD9 COL9A3 GPR32 CYP2U1 DTYMK GRTP1 ZNF440 COLQ ASIP
PRKCZ SUSD5 HAPLN2 LIM2 CDR1 WNT1 SLC12A7 TNFRSF9 ACTL7A INO80D PRKX CCDC57 CNPY3 YIPF3 TMEM222 SHMT1 ROBO1 TMEM209 ATPAF2 GSC2 ASPSCR1 S1PR5 COL8A2 EML3 BUD23
HMGN3 NCDN PPEF1 ACSF2 NPPB IL17B MCTP1 KCND1 MCF2 SPANXD NMRK2 GJC1 GFRA3 ELSPBP1 HNF1B H4C7 NF2 OPRD1 NECAB3 TNMD ZNF160 DKK1 OR11A1 RNF185 NLGN3
BEGAIN EN2 SMPD2 DLX4 KARS1 GPR176 TCF25 DDX4 LYPD1 SULT1C2 ZMYM1 MAZ SPIDR PMFBP1 FAM76A ZNF385D RANBP17 NTN3 ITM2B ELF5 EXOC3 NPVF GRIN2D AURKB PRF1
CTNND2 HOXB1 NPTX1 BLVRA SCN1B APEH ABO LENEP KRT31 CIDEA PHLDA3 SPIN2A PRKACG LINC00588 GRIK4 TRAPPC8 CLU FRS3 ENTPD5 MON1B NFKBIE MAPK4 DNAJC15 GPR39 NDE1
CCDC40 POGLUT1 TBX21 TNFSF11 RPL3L ZNF839 RNF32 MAGI1 AVP POU3F3 ZAP70 CXCL14 C2orf72 THG1L OCA2 TTC38 CSE1L SMO ST8SIA3 MAB21L1 C22orf31
